# Noncoding Pvt1B Inhibit Suppress GSE142772 1

Organism: Mus musculus
Source: Enrichr library RNAseq Automatic GEO Signatures Mouse
Set type: genes differentially expressed between conditions of a GEO RNA-seq study

Up-regulated or higher (250):
4833439L19Rik, Aacs, Abcb10, Acly, Actr1a, Actr2, Aggf1, Akap1, Akr1b1, Akt1, Alyref, Anapc15, Ankrd10, Ankrd26, Apln, Arhgap1, Arl6ip4, Arsj, Atad2, Atad5, B430305J03Rik, Bag3, Bahcc1, Bcar1, Bltp2,
Bmper, Bop1, Bpgm, Bpnt1, Brca1, Bub1, Cand1, Cavin2, Cbx5, Ccdc88c, Ccna2, Ccnb1, Ccne1, Ccne2, Cct3, Cdc6, Cdca4, Cers5, Cherp, Cip2a, Cobll1, Crim1, Cse1l, Cyp51, Dck,
Ddah1, Ddx23, Ddx39a, Dgkz, Dhcr24, Dhfr, Dhx38, Dido1, Dlk2, Dot1l, Dpy19l1, Ect2, Eftud2, Eif2s3x, Eif4a3, Eif4g2, Eif5, Emc8, Epb41, Ercc6l, Espl1, Exoc5, Ext1, Fabp5, Fam171a1,
Fancb, Fasn, Fen1, Flvcr1, Fmn1, Foxm1, Fscn1, Gbf1, Gcsh, Gm28635, Gmnn, Gna11, Gpr149, Gsr, Hcfc1, Heatr3, Hells, Hexim1, Hmgb1, Hmgcs1, Hspa14, Hspa1b, Hspb8, Hsph1, Hyou1,
Idi1, Inppl1, Ints3, Jmjd6, Jpt2, Kalrn, Kif11, Kif15, Kif18b, Kif2c, Kif4, Kpna2, Lactb, Larp7, Lcor, Ldlr, Lig1, Lmnb1, Map2k2, Map2k3, Mcm5, Med22, Met, Mki67, Mmgt1,
Mprip, Mrpl18, Mrps7, Msh6, Mthfd1, Mtmr4, Mtx1, Mvk, Mybl2, Myo1c, Nagpa, Nbn, Ncapd3, Ncapg2, Nde1, Nelfcd, Nmt2, Nol11, Nsf, Nup155, Nup214, Nup35, Nup50, Otud4, Parp1,
Patz1, Pcna, Pcnt, Pfas, Pgam1-ps2, Pgd, Pgp, Pgs1, Phb1, Pip5k1c, Polh, Polr2a, Pom121, Pop1, Pop5, Ppa1, Ppif, Ppm1g, Ppp1ccb, Ppp6r1, Prim1, Prl2c2, Prl2c3, Prrx2, Psma5,
Psma7, Psmb3, Pwwp3b, Qrsl1, Ranbp3, Rangap1, Rangrf, Rbm14, Rbm19, Rbm28, Rbm3, Rdh10, Rnf10, Rnps1, Rpa1, Rpl9, Rps15a, Rps6ka4, Rrm2, Sack1d, Sc5d, Sec23b, Selenoh, Sh3pxd2a, Sipa1l1,
Slc35e1, Slc6a6, Smarca5, Smg5, Smn1, Snrpa1, Snrpd1, Acat2, Socs5, Spdl1, Spr, Srrt, Srsf6, Stard4, STRA13, Tarbp1, Tardbp, Me1, Tcf19, Tead4, Thoc6, Tm4sf1, Tmed7, Tmem109, Tmem14c,
Tmem50b, Tob2, Tonsl, Tprn, Tpst2, Tsn, Tspan4, Tspan5, Tuba1b, Tuba1c, Tuba4a, U2af2, Ube2o, Ubn1, Uhmk1, Uhrf1, Wdhd1, Wdr1, Wdr18, Wdr46, Wdr77, Zbtb40, Zfp251, Zfp512b, Zw10

Down-regulated or lower (250):
Plxdc1, Klf4, Chac1, Bst2, Nfkbiz, Stard5, Rbm43, Pld1, Rnf114, Tor3a, Stat3, Ifitm6, Nupr1, Trim25, Itpr2, Cryzl1, Dhrs9, Tapbpl, Gvin-ps4, Sox4, Casp4, Pde7a, Eif2ak2, Kdm7a, H2-T23,
Trim34b, Gadd45a, Apod, Zbp1, Sh2d6, Ifi44l, Ctso, Stat1, Hcfc1r1, Acp2, Ndrg1, Mr1, Synj2, Slc6a9, Mme, Vps39, Lins1, Xaf1, Ifi205, Rheb, Clcn3, Zbtb10, Trim2, Ly6a, Tmem106a,
Ifit2, Glrp1, Tlr3, Taf15, Rtp4, Gvin4, Txnip, Taok3, Slfn9, Itgb3, Ppp4r1l-ps, Dhx58, Galnt15, Daxx, Gm12185, Ssc5d, Klf6, Ifi27l2a, Snai2, Ttc39b, Gbp9, Apol9a, Parp14, Dcaf8, Amer1,
Cmpk2, Syne1, Gsap, Tmem140, Tspyl4, Dcp2, Brwd1, Kdm5b, Gbp7, Cebpg, Trim30d, Arid5a, Phf11d, Parp10, Egr1, Tgtp1, Rsad2, Loxl2, Acot2, Ifi47, Hdac4, Osmr, Aptx, Col1a1, Arhgap26,
Mmp19, Adhfe1, Maml3, Fbxw17, Mx1, Oas1b, Scara5, Ifit1, Ccrl2, Mdfic, Ube2l6, Gbp6, Irgm2, Ddit3, Tap2, Trim56, Trim26, Otub2, Usp18, Chka, Ifi204, Gbp2, Gng2, 9930111J21Rik1, Znfx1,
Them4, Cplx2, Hook2, Meis1, Cyb5r1, Parp9, Mov10, Epg5, Pdzd7, Trib3, Gm16464, Heg1, Irf7, H2-T22, Angptl6, Gabbr1, Polr3gl, Pdlim2, Synpo, Cd47, Parp12, Nabp1, Tcf4, Ifih1, Kif21b,
Samd9l, Ifi203, Trim30a, Parp11, Pi16, Cds2, Ezh1, Klf7, Gtpbp2, Oas3, Iigp1, Nlrc5, Emp2, Ifit3b, Trim21, Uba7, Sp100, Rgma, Tgtp2, Errfi1, Stat2, Smarca2, Gbp3, Ddx60, Phf21a,
Vsig10, Arhgef2, Zeb1, Zfp513, Isg15, Chd2, Zc3hav1, Tns1, Vldlr, Gvin2, Steap2, Irf9, H2-K2, Mx2, Ppp1r15a, Vegfa, Nr2c1, Ifit1bl1, Oasl1, AI607873, 9930111J21Rik2, Ifi44, Irf1, Rigi, Gdnf,
Mndal, Tgif1, Igtp, Khnyn, Tsc22d3, Ifi203-ps, Helz2, Apol9b, Pim1, Xpr1, Eif4ebp1, Gm5970, Slamf8, Cxcl10, Tns2, Ank2, Akna, Tet2, Slc25a40, Ciart, Wipf1, Mtm1, Ifi209, Trim46, Dtx3l,
Sdccag8, Clec2d, AW011738, Prrx1, Slc7a11, Isg20, Olfml3, Zbtb4, Gpr107, Oasl2, Gbp2b, Tent5a, Acp3, Rusc2, Kcnh4, Kdm6b, Cep162, Tapbp, Herc6, Trim34a, Lgals9, Lef1, Dhx40, Irgm1, Ifit3

Study: GSE142772
